Gene list: ORAI1
Species: Homo sapiens
Database: Harmonizome dataset CM4AI KOLF21J CRISPRi Gene Perturbation Atlas
Description: ORAI calcium release-activated calcium modulator 1. The protein encoded by this gene is a membrane calcium channel subunit that is activated by the calcium sensor STIM1 when calcium stores are depleted. This type of channel is the primary way for calcium influx into T-cells. Defects in this gene are a cause of immune dysfunction with T-cell inactivation due to calcium entry defect type 1 (IDTICED1). [provided by RefSeq, Sep 2011] (NCBI Entrez Gene Database, 84876)
Set type: gene perturbation
Association: gene-gene perturbation associations by differential expression of gene A following perturbation of gene B
Measurement: gene expression by RNA-seq

Increased expression (228):
GPR4, OSR2, LRRC52, GPR26, TAL1, TRPV3, CACNG1, GMFG, SMIM5, KCNE2, RRAD, ZFP57, CHRND, COLEC10, GPR55, LRRC8E, IZUMO3, OR8A1, CELF6, TMEM176A, CRB1, OCSTAMP, PRSS36, OR5A1, MEIG1,
NFE2, NPC1L1, ASCL3, GPR179, OR51I2, TAS2R46, ZPLD1, DHRS9, LVRN, MUC22, OXT, B3GNT8, B3GNT6, VSX1, BMP5, MYO16, CPLX4, HMX3, BPIFC, CATSPERH, GBP3, OR10H5, CAPN9, MGAT4D, SIM1,
SPRR2B, ANO3, TMPRSS3, OR52K2, OTOA, MT3, SPATA31H1, GNG14, APP-DT, H4C15, OR52P1, EZHIP, MUCL3, HTD2, H1-6, TMEM40, ASB9, SLC12A3, C6orf118, PRR18, TPTE, NXPE2, CLDN9, RHOXF2, PRB1,
TAS2R5, PIWIL3, SAA2, UGT2B4, CLEC6A, MS4A5, DLK2, LGSN, LRRC71, ARHGAP15, BLNK, C6, WEE2, TSPAN32, EHF, PRM1, AQP7, RETNLB, S100Z, NOX1, LCN1, F2RL2, EFCAB9, AMIGO1, MAGEB17,
HSF4, ACADVL, PYHIN1, PCDHGB2, NPPA, FNDC8, MYF5, CDH10, POU2AF1, TBXA2R, TG, PRSS33, TMEM31, MOS, RAB6C, OSR1, OPTC, OTP, ARL13A, SPEF2, TMIGD1, KCNN4, IL19, PPP1R14C, RGCC,
BCL2A1, KLK3, TBX1, PPP1R27, CHRM1, PSMA8, FGF16, CIB4, LYZL1, C9orf50, PLGLB2, EPX, AOC3, TEX36, SYTL5, OR11G2, MAPK11, HTR4, GH1, WFDC10A, SPNS3, LRRC74A, POTEI, CYP3A43, PRSS50,
SLCO1C1, THEM6, DNAH10, HCLS1, PIN4, CARD14, TDRD7, TRAIP, MMP21, CLSTN2, DELE1, SEC14L1, PPIG, LAMA4, TNIK, PCNX4, SORL1, TPO, GARIN2, SPNS2, SPATA32, LAIR1, ABHD1, SPTBN5, RUNDC3B,
ADGRG3, TFPI, CACNA1A, PGF, GMDS, RHOG, CHST12, ADAM29, PLA2G10, DPF3, TADA3, UPP1, CIROZ, GSG1, NDRG1, ZNF436, SPON1, RREB1, IRF8, UNC5B, TLE5, MISFA, POLR2E, GMPR, DNAJB1,
ARHGDIA, NCOA6, TRMO, JPH2, ZNF501, SELENOV, TBL2, ESYT2, SHFL, PEX10, NFKB2, FOSL1, CMC4, LGALS8, SCAPER, SMIM26, ZNF23, VPS13A, MRPS24, FSBP, UBAC2, ARL4A, LENG1, SERPINE1, MTMR3,
SUGCT, KLHL29, PIGU

Decreased expression (100):
RAD21L1, PLA2G4B, IER5L, SGSH, RUMY3, PARVG, JHY, SLC2A6, F5, EIF4E3, NPFF, CPO, PGM5, TECTA, HES2, GRIN2C, SPMAP2L, SLC39A4, STARD6, GFRA3, LOX, FAM3D, RBM44, NR1I2, SMIM22,
WFDC1, SMIM17, CD248, MSMP, XK, EVPLL, ISLR, RGS11, SERPINA5, SFRP5, KISS1, ORAI1, CACNA2D1, CD82, MED17, DCBLD1, KCNJ3, PGBD4, KDM4A, HELQ, B9D2, CCDC141, TRIM27, TMTC4, UBE2Q2,
HNRNPM, SEPTIN10, ZNF83, C11orf68, GRHL1, SLC4A10, SDK1, NFATC2IP, LNX2, USP1, B4GALT2, VCPKMT, CYS1, ITGB5, CFAP90, MYCT1, IFT70B, SOX5, MCUB, ELOA, RGS20, INO80B, NFE2L1, PTPRJ, ELF1,
NANOS1, L2HGDH, JUN, ZYG11B, PBRM1, MAMSTR, PDCL2, KCNK2, RNF31, NKX1-2, IMMT, ATPAF1, RXFP1, PRLR, NUBP1, ATP5ME, LAPTM4A, DHPS, GRHL2, PARP12, FAM222B, MMACHC, ESD, ABHD14B, NOLC1
